# Creb1 DN mouse GSE17478 sample 2199

Organism: Mus musculus
Source: Enrichr library Gene Perturbations from GEO
Set type: genes differentially expressed after knockdown, knockout, mutation or overexpression of the named gene
Resource: http://www.ncbi.nlm.nih.gov/geo/

Up-regulated or higher (351):
Ehd3 Cadm1 Igfbp3 Myl3 Nrap Cr2 C230085N15Rik Cdh5 Them5 Chad Pik3r1 Gem Gpc5 Cxcr6 Ctdsp2 Myl1 H19 Atp2a3 Ncr1 Actn3 Magt1 Gm2223 Adm Mybpc2 2900097C17RIK
Kctd12b Krt4 Ckm Myo10 Myom2 Dkk3 LOC100504837 Efhd1 Cd3d Apoc1 Ccdc122 Cnfn Serpina1a Ltf H2-Q6 Peak1 Tnfrsf19 Gprc5a Scara3 Bex1 Tspan4 Prss16 Pou2af1 Cd3g Bpifa1
Dusp14 Mamdc2 Dmkn Igkv6-25 Lmod2 Nr4a1 Col6a2 Bank1 Gm14226 Cidec Nppa Fos Il2rb Fbln1 Nr1d1 Casq1 LOC665506 Abi3bp Lrrc75a Psapl1 Mylk4 Ifit1bl1 Ets1 Fzd4 Stap1
Cd5 Ngp Cybb Slc22a3 Tcf7 Crct1 Usp22 Fabp4 Eno3 Tgm3 Spr Cd28 Lce1c Eefsec Erg Gdnf Vcl Asb5 Tcra Csta1 Med27 Fmo3 Spock2 Teddm3 Ms4a1
Msn Tef Olfml3 Ifit2 Slc7a10 Ucp1 Cd27 Mt4 Ighg Islr Slc1a1 Myh8 Twsg1 Lum Ccn1 Akr1e1 Mid2 Gpr18 LOC100503297 Gm2590 Sort1 LOC100047957 Mr1 Unc45b Pik3ip1
H2-Q7 Misp3 Cd79b Lrat LOC433053 Dbp Ephx2 Itga1 Pcdhb9 Krt5 C1qtnf2 Glycam1 Adamdec1 Myot Endou Igkv8-30 Etv5 A130040G06RIK Lrrc17 Il7r H2-Oa Scn3b Igf1 B230214O09Rik Lgals7
Serpinb3c Serpinf1 Itgb6 Glp1r Pgm5 Tnni2 Iigp1 Klhl41 Zfp146 Rarg Serpinb12 Adrb3 Hspb6 Ddx19a Treml4 BB144871 Pfkm Lipa Cd69 Ahr Igfbp5 Krt78 Mmp2 Mylip Cd8b1
H2-T7 Col14a1 Lce1b Lef1 Arhgap1 Shisa2 H2-Ea Fxyd3 Cidea Cyp2a5 Lrtm2 Lce1a1 Mfap4 Acta1 Ifi27l2a Tcap Usp2 Tpm2 Emcn Ccar2 Scube2 Igfbp2 Sprr3 Gm94 Il12a
Ly6d Fmod Ccr6 Lce3b Serpinb3a Tnc Mir1199 Trgv3 Esm1 Qpct Asprv1 Col12a1 Akr1c19 Sod3 Fcmr Atf3 Mybpc1 Cxcr5 Cfd 3830408D07Rik Cyp2e1 Rnd3 Dnah5 Thy1 Loricrin
1110002E22Rik Tff2 Colec12 Dll4 G0s2 Rptn Cdc42ep2 Defb4 Ptprcap Atp2a1 Lce1a2 Tnnt3 Neb Nfic Tmt1a3 Tnnc2 Tmem38a Klhl42 Sema3e Itgb7 Trav9d-3 Cxcl14 Egr1 Scgb3a1 Cxcr4
Igh-VJ558 Muc5b Dcaf4 Gpr153 Sbspon Bcl11b Mtss2 Gja5 Lce3c Pvalb Gng2 Efna1 Sema3b Tnk2 Slc38a5 Cmya5 Xaf1 Xist Sybu Apln Svep1 Ca3 Fgf13 Apobec2 Lce3f
Slc27a3 Igkv15-103 Sprr2a1 Nkg7 Mme Lce1i Adat2 Cd38 Ccr7 Fam78a Ctxn3 Nrep Nr1d2 Sh3kbp1 Wdr83os Calml3 Pkp1 Ctse Cnr2 H2ac23 Marco Cyp26b1 Cpxm1 Ly6e Myh2
Adgre4 Serpina3g Meox1 Sprr2a2 Ccl5 Retn Cirbp Pon1 Clstn2 H2-K1 Calm4 Slc5a12 Lce3a Lypd5 Hlf Fzd7 Tubb4a Ces2b Dsc1 Ada Lce1d Mylpf Krtdap Bpifb1 Angptl2
Tmem132c Reg3g Krt13 Pygm Rassf8 LOC381765 Fam25a Hhex Adipoq Myh1 Thrsp Col4a6 Krt15 Ednrb Evpl Lypd2 Top2b H2-Q2 Elmo1 Olfml1 Mrc2 Pdgfb Dusp4 Plekha6 Hamp
Nptx1

Down-regulated or lower (248):
9530067D14Rik, Gm14434, 4930406D14Rik, Ankrd23, Fendrr, 130004C03, Tcim, Uba5, Slc6a20a, Ccr1, Prg4, Pcyt2, Penk, Sirpb1a, Mrgpra2a, Ctsk, Lgals2, Afp, Rhpn2, Ces1g, H4c3, Ccl8, Dll1, Ang3, Pgd,
G530011O06Rik, Gdpd3, Slc6a4, BB045044, Map3k8, Zfp600, B3galnt1, Gm2897, Smim3, Hpcal4, Prkg2, Serpina3n, Ramp3, Hacd1, Baiap2l1, LOC548102, Gch1, Timp1, Angptl4, 9230108I15Rik, Tmem132a, Itga7, Mybpc3, Maff, H2bc22,
Mela, Cldn10, Stfa2l1, Copg2os2, Aldh3a1, Ltbp2, 8030447M02Rik, AI594671, Retnla, Tspan11, Eif2s3y, Myl2, D5Ertd505e, Trim10, Cfp, Clec12b, Arg2, 5230400M03Rik, Aldh1a7, BC048546, S100a8, Xlr3b, Vegfc, Ms4a4d, Gm3579,
9030622O22Rik, Dnah7a, Hsph1, Thoc2l, Mest, Klra17, Ccn3, Sdf2l1, Aldh1l2, Snrnp25, Dancr, Nqo1, Tle6, Kifc3, Gclc, C030026M15Rik, Gm19990, Rsad2, Cripto, Taldo1, BB070754, Serpina3m, Muc16, Hspa1b, Isg20,
Dgcr2, Aarsd1, Ccl11, AU042950, BC005685, Tle2, Reno1, H2bc4, Ighg1, Ptgr1, Prcd, Bst1, Pde9a, Gm14399, Klf10, 9230104K21Rik, Orm1, H3c14, Gsta1, Fxyd6, Cela1, Cthrc1, Fbp1, GM3426, 4930486L24Rik,
Slc16a6, Dok4, Uchl1, 1810019D21Rik, Zfp626, C230007H23Rik, 1700012D01Rik, S100a9, Slc15a2, 2310058N22Rik, Tmod4, C80258, Cd177, Clec4d, Prmt8, 1110038B12Rik, Prrg3, Nupr1, Ppbp, Nkx2-2, Hpx, Mirt1, Mt2, Kdm5d, Gm3373,
Trim30b, Chpf, Rbp7, Trim12c, Smim48, Wfdc1, Acox2, BC018473, Wfdc6a, Gdpd2, Morn5, Clec4e, Igsf6, Nfe2, Dner, Atf5, Krtap17-1, Jak3, 6720427H10Rik, Gpx2, Ppnr, Csf3r, BC023969, C4b, Reep6,
2900002J02Rik, Ctla2b, C130015C19, Ifnz, Bnc1, Prss22, Clec4n, Cdkn1a, Wfdc12, Fam199x, Ddx3y, 3110005L24Rik, 4930578G10Rik, Trim17, AA386476, Tmsb15l, Acsm1, Lypd6b, 4833441D16Rik, Pla1a, Map3k6, Gypa, Lox, Rgs11, Nfil3,
Uty, C130075A20Rik, Ptrh1, Slc6a15, Il1r2, H3c15, Lrfn4, Sult5a1, Orm2, D030041H20RIK, H4c1, Ahsp, AI506816, Cxcl17, Gsta2, Npr3, 2010315B03Rik, Itgbl1, Rgs9, Kcne2, 5930427L02Rik, BC100530, Blvrb, Lcn2, H3c2,
Calcb, Zfp979, Lacc1, Mmp8, F13a1, Il1b, Snord104, Chi3l1, Eps8l1, Lgals4, Agr3, Gss, Mettl21e, Erdr1x, 5830428M24Rik, Sema7a, 1500015A07Rik, Itih2, Fggy, Coro2a, Saa3, C430045I18Rik, Cd300lf

Study: GSE17478
